Precisely Positioned Med12 Helix GSE135458 1
Homo sapiens, Enrichr library RNAseq Automatic GEO Signatures Human

Study: GSE135458
Set type: genes differentially expressed between conditions of a GEO RNA-seq study

Up-regulated or higher (249):
AASS, ABCA1, ACAA2, ACVRL1, ADAMTS2, AFAP1L2, AGO4, AKAP5, AKR1C3, AKR1E2, ANGPT2, ANK2, ANKFN1, ANKRD1, ANXA6, APBB1, APOLD1, ARHGAP42, ARL4C, ARSJ, ART5, ATOX1, ATP1B1, ATP5F1AP10, ATP5F1AP7,
BCL2L15, BDNF, BMF, BMP4, BRD8, C3orf52, CAMK1, CAVIN2, CCDC68, CCN2, CD24, CDIN1, CDK19, CEMIP2, CH17-296N19.1, CHAC1, CKMT1B, CNTNAP3, CNTNAP3B, COCH, COL13A1, COL9A3, CRIP2, CRPPA, CRY1,
CTD-2245F17.3, CTD-3074O7.11, CYP24A1, CYP4F3, DCLK1, DCUN1D3, DDAH2, DENND5B, DES, DLX1, DNAJC22, DNM3, DRAXIN, DRD1, DUSP6, EDAR, EFNA5, EFR3B, EGF, ETV1, EXO5, F2R, F3, FAM184A, FAM50B,
FBXO2, FGF18, FLRT3, FOXC1, FSTL1, GALNT4, GCHFR, GCNT4, GJB4, GLIS3, GNA15, GNE, GPRC5C, GREB1L, GS1-259H13.13, HAS2, HES1, HMCN1, HNF4A, HOXA1, HPSE, ID2, ID3, IGFBP6, IL17RD,
IL20RB, INPP4B, IQGAP2, ITGB8, JDP2, KAT2B, KATNAL1, KCND3, KIF17, KLF7, KLHL24, KLRG2, KRT23, KRT81, LCK, LHX9, LIMCH1, LINC00431, LMO7, LVRN, MAGEB1, MAGEB17, MAN1A1, MAP1B, MAP3K1,
MB21D2, MED19, MEIS2, METTL9, MIA, MIR1915HG, MMP14, MRC2, MSX1, MSX2, MTMR11, MUC13, NCMAP, NCOR1, NEBL, OTOA, PADI1, PADI3, PAX6, PDE4D, PDGFC, PDLIM1, PDLIM5, PHGDH, PHLDB2,
PIK3R3, PLCB2, PLCXD2, PLEKHO1, PLSCR4, PMM1, PNMA2, POPDC1, PPFIBP1, PRF1, PRICKLE1, PRSS12, PRSS33, PRSS51, PRXL2A, PYGO1, RAB24, RASSF2, RBM24, RGCC, RGS9, RHEBL1, RP11-101E5.7, RP11-112N23.1, RP11-187C18.3,
RP11-24B13.2, RPS6KA5, RRN3P1, RUBCNL, SAMD4A, SAMD5, SAV1, SCML1, SCUBE1, SELENOM, SEMA3A, SEPTIN4, SERPINA5, SH2D1B, SHF, SIX2, SKIDA1, SLC2A12, SLC2A3, SLC40A1, SLC66A1LP, SLC7A11, SLCO1B7, SMAD6, SMAD7,
SMG1P3, SMIM22, SORT1, SPARC, ST8SIA6, STON1, SUCNR1, SUSD2, SYNC, SYNM, SYTL4, TAGLN, TDRD5, TDRKH, TENT5B, TEX19, TGFB2, TGFBR2, TGM2, TIMM17B, TINAGL1, TM4SF18, TMEM121, TMEM139, TMEM150C,
TMEM200A, TMTC1, TNFSF12, TNFSF18, TNKS2, TPST1, TRABD2A, TRIML2, TRPC3, TSC22D3, TSPAN13, TUBA1A, TUBA5P, UNC13D, VASH2, VASP, VCAN, WIPI1, WWC2, ZBED2, ZNF155, ZNF217, ZNF419, ZNF772

Down-regulated or lower (250):
ABHD14B, ABHD17C, ABHD6, ABTB3, AC104389.31, ACOXL, ACSL5, ACTR3B, ADAM19, ADCY10P1, ADGRF1, ADGRV1, ADM, ALDH1A3, ALDOC, ANGPTL4, ANKRD22, ANKRD29, ANXA10, ASPH, ATF5, ATG2B, ATP8B1, ATXN1, B3GALT2,
C1orf210, C8orf33, CA12, CACNB4, CALB2, CAMK2N1, CAV2, CCDC78, CCDC85B, CCN3, CD22, CD47, CDKL1, CEMIP, CGREF1, CH17-472G23.2, CHST4, CMB9-22P13.1, COBLL1, CORO2B, CPA4, CPOX, CR2, CSRNP3, CYSRT1,
DBP, DDX3Y, DDX60L, DNER, DSC3, EDNRA, EFCC1, EHF, EIF1AY, ELMOD1, ELOA3P, EML1, EML4, ENDOD1, ENKD1, ENTPD1, EPAS1, EPHA4, ERVMER34-1, EVA1A, F8A3, FAM110C, FGFBP3, FHL2, FJX1,
FOS, FOSB, FRRS1, FTCDNL1, GALNT14, GALNT18, GALNT3, GALNT5, GCNT1, GJB2, GPR63, GRB14, GSR, H2AC25, HAGHL, HAS3, HES6, HILPDA, HOXD8, HS3ST1, IL18R1, IL31RA, ILDR2, INSIG1, IRF2BP2,
ISM1, KIF6, KLHL32, KLK10, KLK5, KLK6, KLK7, KLK8, KSR2, KYAT1, L2HGDH, LAMA3, LAMC2, LCN2, LDLRAP1, LIAS, LONRF2, MACC1, MAL2, MAMDC2, MAML3, MAOB, MAP4K5, MECOM, MEF2C,
MGLL, MIMS2, MITF, MLLT3, MME, MOB3B, MT2A, MTUS1, MUC3A, MVK, MYH15, NAV3, NDRG1, NEO1, NFIA, NFIB, NME3, NMNAT3, NR1D1, NR1D2, NRG1, NRG4, OBSL1, OR51A10P, OR51B5,
OR51B6, OR51I1, OR51I2, OR51J1, OR51K1P, OR51M1, OR51Q1, PAG1, PALLD, PAM, PAQR5, PARD6A, PARM1, PBX1, PDE3B, PDE4B, PELI2, PHLDA2, PIGM, PIGW, PLAU, PLCL2, POU6F2, PPP1R14C, PRKDC,
PROM1, PRR7, PRRT4, PSD3, PTGS1, PWWP3B, PXDN, RAB26, RAET1E, RDH10, RFTN1, RNF128, RNF144B, ROR1, RP11-618P17.4, RP4-800G7.2, RPS4Y1, RPSAP52, S100A14, SAMD12, SCG2, SENP3, SERTAD2, SGK3, SH3RF2,
SIGMAR1, SLC16A10, SLC20A1, SLC25A13, SLC33A2, SLC44A3, SLC49A4, SLC9A2, SOAT1, SORL1, STAMBPL1, STK39, SYBU, SYDE2, SYK, SYT13, TARBP1, TCF7L2, TENM3, THRB, TIMP3, TLCD1, TM7SF2, TMC5, TMEM40,
TREX1, TRHDE, TRIB1, TRIM9, TRIOBP, TRNP1, TSACC, TSC22D1, TXLNGY, UBE2E2, UBE2G2, USP9Y, UTY, VGF, WASF3, WIPF3, YBX3, ZBTB16, ZFY, ZIC5, ZNF20, ZNF30, ZNF426, ZNF580, ZNF625-ZNF20
